trifluoperazine-1004
Homo sapiens, Harmonizome dataset CMAP Signatures of Differentially Expressed Genes for Small Molecules

Set type: small molecule perturbation
Association: gene-small molecule associations by differential expression of gene following small molecule perturbation
Measurement: gene expression by microarray

Increased expression (100):
- FOS (Fos proto-oncogene, AP-1 transcription factor subunit)
- PLAGL1 (PLAG1 like zinc finger 1)
- CYP2C9 (cytochrome P450 family 2 subfamily C member 9)
- KCNH2 (potassium voltage-gated channel subfamily H member 2)
- DLGAP4 (DLG associated protein 4)
- SRCAP (Snf2 related CREBBP activator protein)
- JUN (Jun proto-oncogene, AP-1 transcription factor subunit)
- ASB1 (ankyrin repeat and SOCS box containing 1)
- DZANK1 (double zinc ribbon and ankyrin repeat domains 1)
- ARHGDIG (Rho GDP dissociation inhibitor gamma)
- KLHL24 (kelch like family member 24)
- IRS2 (insulin receptor substrate 2)
- SIDT2 (SID1 transmembrane family member 2)
- RNASE4 (ribonuclease A family member 4)
- NF1 (neurofibromin 1)
- PDE4A (phosphodiesterase 4A)
- ITGB5 (integrin subunit beta 5)
- ALOX15 (arachidonate 15-lipoxygenase)
- TUBA3C (tubulin alpha 3c)
- CEMIP (cell migration inducing hyaluronidase 1)
- BDKRB2 (bradykinin receptor B2)
- TRIM2 (tripartite motif containing 2)
- HMGCS1 (3-hydroxy-3-methylglutaryl-CoA synthase 1)
- VIPR2 (vasoactive intestinal peptide receptor 2)
- PALM (paralemmin)
- SLCO1C1 (solute carrier organic anion transporter family member 1C1)
- SCN11A (sodium voltage-gated channel alpha subunit 11)
- PASK (PAS domain containing serine/threonine kinase)
- IL18 (interleukin 18)
- JAG1 (jagged canonical Notch ligand 1)
- NDRG2 (NDRG family member 2)
- CHRNB1 (cholinergic receptor nicotinic beta 1 subunit)
- PMAIP1 (phorbol-12-myristate-13-acetate-induced protein 1)
- KREMEN2 (kringle containing transmembrane protein 2)
- MYL10 (myosin light chain 10)
- H2BC4 (H2B clustered histone 4)
- ICAM1 (intercellular adhesion molecule 1)
- CLCN5 (Cl-/H+ antiporter 5)
- ATF3 (activating transcription factor 3)
- RCN1 (reticulocalbin 1)
- LRRC2 (leucine rich repeat containing 2)
- DDIT4 (DNA damage inducible transcript 4)
- PLEKHG3 (pleckstrin homology and RhoGEF domain containing G3)
- SAPCD1 (suppressor APC domain containing 1)
- TRIB2 (tribbles pseudokinase 2)
- DDIT3 (DNA damage inducible transcript 3)
- CXCR4 (C-X-C motif chemokine receptor 4)
- KDELR3 (KDEL endoplasmic reticulum protein retention receptor 3)
- LRIG1 (leucine rich repeats and immunoglobulin like domains 1)
- CALCOCO1 (calcium binding and coiled-coil domain 1)
- DYNC1LI2 (dynein cytoplasmic 1 light intermediate chain 2)
- RALGPS1 (Ral GEF with PH domain and SH3 binding motif 1)
- KYAT1 (kynurenine aminotransferase 1)
- TNK1 (tyrosine kinase non receptor 1)
- LPIN1 (lipin 1)
- ZNF639 (zinc finger protein 639)
- ISG20 (interferon stimulated exonuclease gene 20)
- IRF1 (interferon regulatory factor 1)
- EGR1 (early growth response 1)
- CGA (glycoprotein hormones, alpha polypeptide)
- PIK3IP1 (phosphoinositide-3-kinase interacting protein 1)
- PARVB (parvin beta)
- CNOT9 (CCR4-NOT transcription complex subunit 9)
- GADD45G (growth arrest and DNA damage inducible gamma)
- MAP3K8 (mitogen-activated protein kinase kinase kinase 8)
- CDH6 (cadherin 6)
- ZNF350 (zinc finger protein 350)
- CLSTN2 (calsyntenin 2)
- BMERB1 (bMERB domain containing 1)
- WWP2 (WW domain containing E3 ubiquitin protein ligase 2)
- SLC25A16 (solute carrier family 25 member 16)
- H2BC17 (H2B clustered histone 17)
- BIRC3 (baculoviral IAP repeat containing 3)
- PPFIA3 (PPFI scaffold protein A3)
- KATNB1 (katanin regulatory subunit B1)
- TRIM29 (tripartite motif containing 29)
- GOLGA2 (golgin A2)
- KLF2 (KLF transcription factor 2)
- NEAT1 (nuclear paraspeckle assembly transcript 1)
- TSPYL2 (TSPY like 2)
- DUSP6 (dual specificity phosphatase 6)
- PIN4 (peptidylprolyl cis/trans isomerase, NIMA-interacting 4)
- GEM (GTP binding protein overexpressed in skeletal muscle)
- RCAN1 (regulator of calcineurin 1)
- LSS (lanosterol synthase)
- EMP1 (epithelial membrane protein 1)
- PPP1R15A (protein phosphatase 1 regulatory subunit 15A)
- VPS50 (VPS50 subunit of EARP/GARPII complex)
- CFLAR (CASP8 and FADD like apoptosis regulator)
- APBB3 (amyloid beta precursor protein binding family B member 3)
- SHANK2 (SH3 and multiple ankyrin repeat domains 2)
- MAFF (MAF bZIP transcription factor F)
- CNTN5 (contactin 5)
- NDRG1 (N-myc downstream regulated 1)
- TJAP1 (tight junction associated protein 1)
- TCL1B (TCL1 family AKT coactivator B)
- DUSP4 (dual specificity phosphatase 4)
- PHLDA1 (pleckstrin homology like domain family A member 1)
- CYP24A1 (cytochrome P450 family 24 subfamily A member 1)
- LIF (LIF interleukin 6 family cytokine)

Decreased expression (99):
- NHLRC2 (NHL repeat containing 2)
- TUBGCP5 (tubulin gamma complex component 5)
- ARHGEF26 (Rho guanine nucleotide exchange factor 26)
- NUBP2 (NUBP iron-sulfur cluster assembly factor 2, cytosolic)
- PPP1R3C (protein phosphatase 1 regulatory subunit 3C)
- ZNF721 (zinc finger protein 721)
- CSTA (cystatin A)
- BRIP1 (BRCA1 interacting DNA helicase 1)
- NUBPL (NUBP iron-sulfur cluster assembly factor, mitochondrial)
- STIMATE (STIM activating enhancer)
- METTL8 (methyltransferase 8, tRNA N3-cytidine)
- MTM1 (myotubularin 1)
- PDZRN3 (PDZ domain containing ring finger 3)
- GFOD1 (Gfo/Idh/MocA-like oxidoreductase domain containing 1)
- SLC20A2 (solute carrier family 20 member 2)
- ZSCAN5A (zinc finger and SCAN domain containing 5A)
- FANCC (FA complementation group C)
- CIAO3 (cytosolic iron-sulfur assembly component 3)
- FGGY (FGGY carbohydrate kinase domain containing)
- CLSPN (claspin)
- PLCXD1 (phosphatidylinositol specific phospholipase C X domain containing 1)
- CRY2 (cryptochrome circadian regulator 2)
- LOC100287590
- POTEKP (POTE ankyrin domain family member K, pseudogene)
- DBR1 (debranching RNA lariats 1)
- H2AC14 (H2A clustered histone 14)
- PMCH (pro-melanin concentrating hormone)
- RAMP1 (receptor activity modifying protein 1)
- ZNF586 (zinc finger protein 586)
- PYCR3 (pyrroline-5-carboxylate reductase 3)
- GALE (UDP-galactose-4-epimerase)
- SFT2D2 (SFT2 domain containing 2)
- MAPK12 (mitogen-activated protein kinase 12)
- TEX264 (testis expressed 264, ER-phagy receptor)
- MFF (mitochondrial fission factor)
- BACE1 (beta-secretase 1)
- ZFP69B (ZFP69 zinc finger protein B)
- RBL1 (RB transcriptional corepressor like 1)
- C1orf115 (chromosome 1 open reading frame 115)
- MRPL44 (mitochondrial ribosomal protein L44)
- THNSL1 (threonine synthase like 1)
- PRR15L (proline rich 15 like)
- ACAD8 (acyl-CoA dehydrogenase family member 8)
- METTL2B (methyltransferase 2B, tRNA N3-cytidine)
- ZNF107 (zinc finger protein 107)
- ZNF770 (zinc finger protein 770)
- ZBTB3 (zinc finger and BTB domain containing 3)
- ESRP2 (epithelial splicing regulatory protein 2)
- MBOAT2 (membrane bound glycerophospholipid O-acyltransferase 2)
- LINC00339 (long independently transcribed non-coding RNA 339)
- NRGN (neurogranin)
- C11orf68 (chromosome 11 open reading frame 68)
- CASD1 (CAS1 domain sialic acid O acetyltransferase 1)
- FOXRED2 (FAD dependent oxidoreductase domain containing 2)
- TAF1A (TATA-box binding protein associated factor, RNA polymerase I subunit A)
- BAGE (B melanoma antigen)
- SNHG3 (small nucleolar RNA host gene 3)
- CORO1A (coronin 1A)
- DTL (denticleless E3 ubiquitin protein ligase adapter)
- MTRF1 (mitochondrial translation release factor 1)
- MDM4 (MDM4 regulator of p53)
- SHARPIN (SHANK associated RH domain interactor)
- MANSC1 (MANSC domain containing 1)
- REXO4 (RNA exonuclease 4)
- BPGM (bisphosphoglycerate mutase)
- GPATCH3 (G-patch domain containing 3)
- CEP170B (centrosomal protein 170B)
- PYGB (glycogen phosphorylase B)
- KCTD7 (potassium channel tetramerization domain containing 7)
- CCNO (cyclin O)
- SECISBP2 (SECIS binding protein 2)
- ENTPD5 (ectonucleoside triphosphate diphosphohydrolase 5)
- FAAP24 (FA core complex associated protein 24)
- SH2B3 (SH2B adaptor protein 3)
- CCNL2 (cyclin L2)
- KLHL12 (kelch like family member 12)
- MAFB (MAF bZIP transcription factor B)
- GHR (growth hormone receptor)
- MUM1
- MMACHC (metabolism of cobalamin associated C)
- ABCC4 (ATP binding cassette subfamily C member 4 (PEL blood group))
- SYCP2 (synaptonemal complex protein 2)
- MINDY3 (MINDY lysine 48 deubiquitinase 3)
- HEMK2 (HemK methyltransferase 2, ETF1 glutamine and histone H4 lysine)
- KCNK15 (potassium two pore domain channel subfamily K member 15)
- GRAMD4 (GRAM domain containing 4)
- CHST10 (carbohydrate sulfotransferase 10)
- TIMM22 (translocase of inner mitochondrial membrane 22)
- TNFSF13 (TNF superfamily member 13)
- CBR4 (carbonyl reductase 4)
- RPAP1 (RNA polymerase II associated protein 1)
- BRINP3 (BMP/retinoic acid inducible neural specific 3)
- PRRG1 (proline rich and Gla domain 1)
- C6orf47 (chromosome 6 open reading frame 47)
- GPN2 (GPN-loop GTPase 2)
- MAGEH1 (MAGE family member H1)
- ZNF14 (zinc finger protein 14)
- ERCC6L (ERCC excision repair 6 like DNA helicase)
- ZMYM1 (zinc finger MYM-type containing 1)
